Gene list: semustine-7487
Species: Homo sapiens
Database: Harmonizome dataset CMAP Signatures of Differentially Expressed Genes for Small Molecules
Set type: small molecule perturbation
Association: gene-small molecule associations by differential expression of gene following small molecule perturbation
Measurement: gene expression by microarray

Increased expression (98):
- ACVR1B (activin A receptor type 1B)
- ADAM22 (ADAM metallopeptidase domain 22)
- AIPL1 (AIP like 1 HSP90 co-chaperone)
- AK1 (adenylate kinase 1)
- AKAP4 (A-kinase anchoring protein 4)
- AKR1B1 (aldo-keto reductase family 1 member B)
- AKR1C1 (aldo-keto reductase family 1 member C1)
- AKR1C2 (aldo-keto reductase family 1 member C2)
- AKR1C3 (aldo-keto reductase family 1 member C3)
- ARNT (aryl hydrocarbon receptor nuclear translocator)
- BTBD7 (BTB domain containing 7)
- BTN2A2 (butyrophilin subfamily 2 member A2)
- CACNG1 (calcium voltage-gated channel auxiliary subunit gamma 1)
- CD200 (CD200 molecule)
- CD53 (CD53 molecule)
- COL13A1 (collagen type XIII alpha 1 chain)
- CPA2 (carboxypeptidase A2)
- CTSF (cathepsin F)
- CYP2C9 (cytochrome P450 family 2 subfamily C member 9)
- DIO2 (iodothyronine deiodinase 2)
- DNASE1 (deoxyribonuclease 1)
- EGR1 (early growth response 1)
- EHMT1 (euchromatic histone lysine methyltransferase 1)
- ELOA2 (elongin A2)
- EPHA2 (EPH receptor A2)
- EPHA3 (EPH receptor A3)
- EZH1 (enhancer of zeste 1 polycomb repressive complex 2 subunit)
- FAM120C (family with sequence similarity 120 member C)
- FEM1B (fem-1 homolog B)
- FLOT1 (flotillin 1)
- FNDC3A (fibronectin type III domain containing 3A)
- FNTB (farnesyltransferase, CAAX box, subunit beta)
- FOSL1 (FOS like 1, AP-1 transcription factor subunit)
- GADD45G (growth arrest and DNA damage inducible gamma)
- GCLM (glutamate-cysteine ligase modifier subunit)
- GFI1 (growth factor independent 1 transcriptional repressor)
- GPR135 (G protein-coupled receptor 135)
- GPR176 (G protein-coupled receptor 176)
- GRB10 (growth factor receptor bound protein 10)
- HFE (homeostatic iron regulator)
- HMOX1 (heme oxygenase 1)
- HSPA6 (heat shock protein family A (Hsp70) member 6)
- ICOSLG (inducible T cell costimulator ligand)
- IGLL3P (immunoglobulin lambda like polypeptide 3, pseudogene)
- INPP4A (inositol polyphosphate-4-phosphatase type I A)
- JUN (Jun proto-oncogene, AP-1 transcription factor subunit)
- KAZALD1 (Kazal type serine peptidase inhibitor domain 1)
- KMT5A (lysine methyltransferase 5A)
- KRT24 (keratin 24)
- LOC390998
- MAFG (MAF bZIP transcription factor G)
- MCAM (melanoma cell adhesion molecule)
- MDM2 (MDM2 proto-oncogene)
- MEF2D (myocyte enhancer factor 2D)
- MLXIPL (MLX interacting protein like)
- NECAB2 (N-terminal EF-hand calcium binding protein 2)
- NFKBIB (NFKB inhibitor beta)
- NPIPB3 (nuclear pore complex interacting protein family member B3)
- OGFR (opioid growth factor receptor)
- OSGIN1 (oxidative stress induced growth inhibitor 1)
- PAX8 (paired box 8)
- PCLO (piccolo presynaptic cytomatrix protein)
- PEX16 (peroxisomal biogenesis factor 16)
- PIDD1 (p53-induced death domain protein 1)
- PLEKHO2 (pleckstrin homology domain containing O2)
- POU2F2 (POU class 2 homeobox 2)
- PPP2CB (protein phosphatase 2 catalytic subunit beta)
- PPP5C (protein phosphatase 5 catalytic subunit)
- PRKAR2A (protein kinase cAMP-dependent type II regulatory subunit alpha)
- PSD4 (pleckstrin and Sec7 domain containing 4)
- PTGDS (prostaglandin D2 synthase)
- PTGS1 (prostaglandin-endoperoxide synthase 1)
- RANBP3 (RAN binding protein 3)
- RASAL1 (RAS protein activator like 1)
- RBBP9 (RB binding protein 9, serine hydrolase)
- RBM12B (RNA binding motif protein 12B)
- SATB1 (SATB homeobox 1)
- SLC20A2 (solute carrier family 20 member 2)
- SLC39A9 (solute carrier family 39 member 9)
- SLC48A1 (solute carrier family 48 member 1)
- SLC6A8 (solute carrier family 6 member 8)
- SLC7A11 (solute carrier family 7 member 11)
- SLC9A5 (solute carrier family 9 member A5)
- SPSB1 (splA/ryanodine receptor domain and SOCS box containing 1)
- SRRT (serrate, RNA effector molecule)
- STK17A (serine/threonine kinase 17a)
- STMN1 (stathmin 1)
- TAOK2 (TAO kinase 2)
- TNFRSF11A (TNF receptor superfamily member 11a)
- TRIM16 (tripartite motif containing 16)
- TRIM23 (tripartite motif containing 23)
- TRPC1 (transient receptor potential cation channel subfamily C member 1)
- TXNRD1 (thioredoxin reductase 1)
- VIM (vimentin)
- YPEL1 (yippee like 1)
- ZFP36L1 (ZFP36 like 1 zinc finger CCCH-type)
- ZNF532 (zinc finger protein 532)
- ZNF783 (zinc finger protein 783)

Decreased expression (99):
HOXC6, GPR87, BAG4, SLC22A14, BARX2, CD82, ADGRB1, ZNF492, DHRS3, FAM110B, GLS2, PLCD1, MAB21L4, IL4R, CNTN5, ETNK2, MAP4K2, CACNA2D2, PCDHA9, GJA8, ARHGEF17, PLA2G4C, LIN7A, H2BC14, PTPN14,
VAX2, QSER1, NPHS1, A2M, ENTPD3, KIT, WWC2, TMPRSS4, PAIP2B, ACADSB, RASIP1, ABTB2, ZNF358, TBC1D2, KCNA5, MEGF8, H3C2, CD48, UCN, ACADS, B3GNT3, PCDHA5, KRT15, LIG4, HEXA-AS1,
LRP2, ABCC4, GSTP1, NRDE2, CST6, KLF7, MAK, TESC, RIGI, TMEM45A, SLC25A21, NOS1AP, GBP2, C10orf95, NOD1, SYNPO, GTF2I, RLN1, MGC2889, LONRF3, TUBB1, HEY2, ONECUT2, CYP4F2, INO80D,
NSUN6, PTGER2, ITPKB, TMEM121, ARC, KLF13, CERS4, ZNF76, PAK3, RNF122, MFSD6, STXBP5L, BEX4, AP3B2, NEDD9, FZD2, VEGFC, HDAC7, LENEP, CCP110, HOXA3, CAMK1D, UNC119, GSTCD
